bufexamac-5515
Homo sapiens, Harmonizome dataset CMAP Signatures of Differentially Expressed Genes for Small Molecules

Set type: small molecule perturbation
Association: gene-small molecule associations by differential expression of gene following small molecule perturbation
Measurement: gene expression by microarray

Increased expression (98):
CCDC88A, ARHGAP26, CEP164, TRPC5, EVPL, FLJ22184, HECW1, SYNJ1, TSPAN9, EDRF1, MAPK14, CD34, CFAP69, FYB1, SIPA1L1, LAMC2, SLCO3A1, DOCK9, GRIP2, SLC43A3, MN1, FAM182B, ZNF324, ARL4C, LTC4S,
HOXB9, QTRT1, KCNN1, NR3C1, AHI1, CHRNE, ATG16L1, SLC24A3, LMX1B, CAPN9, MYO9B, CDC25C, BCL11B, KCNH2, EFNB3, CDC14B, GPR137, PDE3B, TMEM259, IBSP, KCND3, SH3GL3, EDNRB, CDK3, ESR1,
SIRT5, HLA-DOA, IRS2, PPARA, ZNF235, APOL6, CELSR1, RAD54L2, APBA2, TRIP11, ZFPL1, ARR3, KCNC1, MACF1, CCDC33, NDUFAF5, ADH1B, MC2R, PRB1, AFF2, RELN, TAGLN3, TBC1D13, UNC119, AMH,
LAG3, ZDHHC14, ANTXR1, HSPA12A, PPFIBP2, PLPPR2, MED15, TMEM158, TBXT, FHL1, RGS7, JAM3, SLC1A4, B3GNT4, VAC14, HFE, CHST11, RASGRF1, REC8, KLHL25, SPTBN1, MTA1, TTLL3

Decreased expression (99):
GUSBP3, DZANK1, OR7E156P, LOXL1, LRRC8E, LSM14B, ZNF652, PCNX4, KCTD7, CEMIP2, HIRA, SIRT6, TM6SF1, HMOX1, EHD3, CIT, TSPAN15, EPPK1, CAPN15, ST3GAL1, CCDC85C, RNF2, ONECUT2, SERPINA3, INTS9,
PTK6, TEAD1, KLHL26, SLC68A1, USP6NL, MANEA, TNKS2, NME6, IREB2, H1-3, DCAF10, BCAR3, MECR, CPPED1, MGC12488, PTPN13, ADRA2C, MOCS3, TUBA3D, SMG1, H2AC14, ZXDC, MBNL3, STN1, LY6D,
REEP4, MAP1S, ZBED1, PHACTR4, SLC9A2, FHIP2B, H2BC4, PIM1, AP1B1, ANKEF1, CHST8, OXTR, SNORA21, APBB3, PLA2G3, HSD17B1, LRP2, LINC00339, TRMT2A, MSANTD2, RFTN1, RAB17, SHB, ELP3, NAV2,
SLC25A21, DNMBP, IFNGR2, HSPA2, LOC202181, FKBPL, ZFAND3, CYP1A1, TMPRSS3, POLD1, SHARPIN, RAB3A, TRAF2, RWDD3, POLR1B, ZNF282, LAMA3, IRAK4, PIGH, NIP7, SYTL2, AKR1C3, ARHGEF16, APOBEC3B
